Larotrectinib sulfate_NCI-H2122
Homo sapiens, Harmonizome dataset Tahoe Therapeutics Tahoe 100M Perturbation Atlas

Larotrectinib sulfate perturbation in NCI-H2122 cell line (Tahoe Therapeutics)

Set type: drug perturbation
Association: gene-drug perturbation associations by differential expression of gene following drug perturbation
Measurement: gene expression by RNA-seq

Increased expression (100):
HSP90B1, PDE10A, FAM13A, GNPDA1, NAMPT, FLNB, MARCHF6, NDRG1, PTK2, FLNA, IRS2, DIP2C, TTC3, ARFGEF2, KCNMA1, SBF2, RSRC2, TBL1XR1, CNOT8, SLC6A6, RNF19A, QKI, AP3S1, HOOK2, MATR3,
NPM1, PTPRR, NEMF, ATP2C2, COG5, FNIP1, CNOT2, TAF1D, YEATS2, PDE4D, PPP2R2A, SLC25A37, RAP1B, YY1AP1, EML4, TNKS, MYH9, RSF1, POU2F1, RORA, SEPTIN7, RB1CC1, PPIG, CANX, FAM162A,
SERPINE1, RAD51B, RASA2, TRIO, PTBP2, NALF1, SGIP1, OGA, GFPT1, ARHGEF7, ZFC3H1, LUC7L3, HELZ, DTNA, RBM27, HLA-E, ELL2, ROCK1, MAP3K2, CDC73, SCAF8, MORF4L2, KLF6, FNDC3B, DENND4A,
PHF3, JMJD1C, RUNX1, YWHAE, HSP90AA1, ZEB1, HNRNPDL, GIGYF2, KDM3A, NFE2L1, ACBD3, WAC, SNX14, UBA6, XRN2, GBE1, MAP2K1, P4HA1, VPS13B, CMSS1, PNRC1, TBC1D22A, PABPC1, RPS6KA3, HNRNPU

Decreased expression (100):
LMO7, MUC16, SEMA3C, AGAP1, GAPDH, MYO1E, PITPNC1, EXT1, IFIH1, LPP, LGALS3, BACE2, FBXO11, ITGA2, SVIL, IGF1R, HLA-B, SLC7A2, ANXA2, MAST4, IMMP2L, MMAB, MMP1, ACTG1, MACF1,
COL6A3, ZSWIM6, C6orf132, CD55, OSMR, SCD, BCAS3, ERBIN, CATSPERB, IFIT2, PTPRM, MUC13, MYO5B, VIM, BPTF, ADAMTS12, MBD5, JUP, AK1, FOXP1, PELI1, MGAT5, IFIT3, PERP, CDK14,
S100A10, MSI2, TSC22D1, EGFR, TMOD3, SERPINE2, MAML3, MT2A, IGF2, HIPK2, BMAL2, TNIK, FHIT, AGO2, ARIH1, NKD1, CTNNA1, APBB2, RIGI, EIF1, FMN1, BLTP1, MAML2, ZC3HAV1, NHSL1,
PTMA, THSD4, RPS6, TEAD1, CUX1, ACTN4, ATXN1, AHNAK, AKAP13, CDK6, OASL, LDHA, NCOR2, F3, B2M, SRPK2, MED13L, HMGA2, MAP7, EPS8, EIF2S3, RPS8, WASF2, CSNK1A1, NUP98
